Gene set: LJP008 HA1E 24H-pracinostat-3.33
Species: Homo sapiens
Database: Enrichr library LINCS L1000 Chem Pert
Set type: genes differentially expressed after treatment with a drug or compound
Resource: https://clue.io/

Up-regulated or higher (156):
ABCG2, ACOT7, ADCY9, ADGRF5, ADGRG2, ADH1B, ADRB2, AKR1B10, AKR1C1, AKR1C2, ALDOC, APOD, AQP3, AREG, ATF3, ATP1B1, ATP5IF1, AVPI1, BAMBI, BCL11B, BTG1, CA2, CAMK2N1, CCDC68, CCNG2,
CD24, CD9, CDH1, CDKN1A, CES1, CFD, CHGB, CHMP1B, CITED2, CLEC3B, COBL, COL21A1, CPD, CRABP1, CREG1, CTR9, CXADR, CYFIP2, CYP1B1, CYP26B1, DNAJC12, DNAJC6, DSP, DUSP6, EDNRB,
EFHD1, EFNB2, EI24, ENPP1, EPHX1, EZR, F2R, FBXO2, FRZB, FYN, G6PD, GDF15, GDPD5, GLRX, GMCL1, GRK5, H1-2, HAL, HDAC1, HEBP1, HERC5, HOXA5, HTATIP2, IFI6, IFIT1,
IKZF1, IL6R, INSR, ISG15, ISYNA1, ITM2A, JAG1, JARID2, KIAA0040, KLHL24, LAPTM4B, LBH, LGMN, LIPA, LTA4H, MAF, MAGEB2, MAOB, MAP1A, MAPRE2, MAPT, MT1E, MTUS1, MYO1B, NQO2,
NR2F2, NR4A2, OPN3, OSR2, PAPSS2, PCDH17, PCDH9, PDCD4, PEG10, PEG3, PELO, PID1, PLAAT3, POLG2, POLR1D, PRDX1, PRKAR2B, PSPH, PTGDS, RAB11FIP1, RAC2, RAP1GAP, REEP1, RHOV, RTN2,
RTN3, RUBCNL, SCGB1D2, SCGB2A2, SCNN1A, SELENOP, SGPP1, SKAP2, SOX4, SRD5A1, STAT1, STOM, TFRC, TGFBR2, THBD, TIPARP, TM7SF2, TMSB15A, TOB1, TPD52, TPD52L1, TRIM2, TSPAN13, TSPAN7, TUBB2A,
TUBB2B, TXNRD1, VAT1, VWA5A, ZMAT3, ZNF281

Down-regulated or lower (140):
ADAM12 ADI1 AOC1 AQP9 ARHGAP1 AUTS2 BHLHE41 CBR3 CCL2 CD58 CDC42EP3 CDH2 CFB CFI CFLAR CKAP4 CNDP2 COL1A1 COL1A2 COL5A2 COL6A1 COL6A2 CRELD2 CRYBG1 CXCL10
CXCL11 DCTD DPYSL3 EGF EIF5 EMP3 FAIM FBN1 FERMT2 FGR FHL2 FIS1 FKBP11 FNDC3B FOSL1 FOXM1 GBE1 GBP1 GJA1 GRIA2 GSAP GUCY1B1 HBB HCK HDGFL3
HOXB2 HOXB6 IDO1 IFNGR2 IFRD2 IGHD IGHM IGKC IGL IGLJ3 IL7R IRAK1 JCHAIN KANK1 KLK11 LGR5 LILRA2 LOC100505650 LOX LOXL1 LTF MAFF MAP4K4 MAP4K5 MARCKS
MFAP5 MICAL2 MICALL1 MOK MSL1 MSLN NBN NFKBIA NIBAN1 NME4 NMI NNT NSMAF P4HTM PAX8 PDGFA PDGFC PDLIM1 PDZK1IP1 PGM1 PLBD1 PLK1 PLOD2 PLTP PON2
PSMB8 PTX3 RAD23B RCN1 RHOQ RIPK2 RNH1 RPL10 S100A2 SCRN1 SCUBE2 SELE SEMA3C SENP6 SLC7A8 SMAGP SORBS3 SPARC SPOCK1 SPRY2 TCEAL1 TCEAL4 TGFB1I1 TLCD3A TNFAIP2
TNFAIP6 TNFRSF12A TNS3 TPM1 TYMS UBE2A VBP1 VCAN WNT5A XBP1 YWHAE ZBTB38 ZEB1 ZMYND11 ZNF185
